Organism: Mus musculus
Source: Enrichr library RNAseq Automatic GEO Signatures Mouse
Set type: genes differentially expressed between conditions of a GEO RNA-seq study

Up-regulated or higher (250):
Adamts15, Atp6-ps, Igf1r, Rtl8a, Acta1, Sox11, Trafd1, Bbc3, Col1a1, Ston1, Zfp1, Fbn2, Armc10, Rps16-ps2, Vangl1, Col4a1, Cds2, Micall1, Cebpd, Ifi27l2a, Ubb-ps, Uba52rt, Gabarapl1, Mras, Cln6,
Ccn2, Peli2, Csnk1g2, Ulk1, Abhd4, Sgk1, Vim, Kdm4a, Tmem128, Prrg3, Pdgfra, Cyth3, Ino80b, Klf9, Mapk7, Col5a1, Wipi2, Ptk7, Rhobtb1, Zswim8, Eif4ebp2, Dab2ip, Vcan, Notch3, Taf8,
Cry2, Tek, Zfp777, Klf2, Tab1, Rdh11, Tmem88, Foxo3, Grip2, Plec, Jade2, Col6a3, Bambi-ps1, Prickle1, Klf15, Fat4, Tns1, Sqstm1, Aldoc, Ctdsp2, Zswim4, Tnnt3, Map1lc3b, Vgf, Anxa2,
Frem2, Rtn4rl2, Nub1, Prg4, Arhgef37, Rnf31, Mzt2, Rpl10a, Xaf1, Ddit4, Ramp2, Jdp2, Gclc, Gm9843, Map3k9, Jcad, Eeig2, Spdef, Mrip-ps, Abcb1b, Col4a2, Fam107a, Sema6b, Pik3r1, Myadm,
Slc19a2, Pex11a, Ncam1, Fam117b, Ric8a, Srebf2, Cdh5, Ptpn9, Arrdc3, Gm43802, Fam76a, Rasgef1b, 1700028J19Rik, Klf13, Tpt1-ps3, Ypel3, Armcx6, Btg2, Calcoco1, H4c17, Hgs, H2az2, Col1a2, Ptprs, H1f10,
Ivd, Tinagl1, Upk3a, Fkbp10, Cdc42ep4, Atp2a1, Fbxl20, Thbs1, Timp3, Efna5, Gzf1, Taf9, Ell, Tro, Wdr45, Glul, Pskh1, Lrrn1, Cep85, Mettl27, Btbd3, Gm16061, Kat5, Garre1, Ip6k2,
Styx, Ca3, Lmbr1l, Klf6, Nek7, Aplnr, Trim24, Mmrn2, Zbtb16, Tmtc1, Hspa1l, Cdk2ap1rt, Dele1, Il33, Clic4, Tle3, Tie1, Nos3, Trp53inp1, Tmub2, Miga1, Dpysl3, Tril, Adgra2, Cirbp,
Lpin1, Kirrel1, Tns2, Tsc22d3, Sbds, Arl2bp, Avpr1a, Vstm2b, Shc4, Pik3ip1, Slc43a3, Sesn1, Xpc, Plgrkt, Gadd45g, Lox, Tox, Pink1, Btn1a1, Basp1, Fdps, Mad2l2, Maf1, Rpl28, Jund,
Ccng2, Atg9a, Zfp46, Zc3h6, Tef, Slc6a6, Cnot8, Map3k6, Cnnm3, Ccn1, Pik3c3, Klf7, Gtpbp2, Abtb1, Scd2, Zbtb22, Col12a1, Gm10109, Cyp4f13, Crim1, Pou6f1, Il31ra, Plp2, RP24-447D19.3, Rbl2,
Slc25a28, Fgfbp3, Nherf2, Cadm3, Dnttip1, Ldaf1, Eif2b2, Atn1, Rgs2, Phaf1, Tmem50a, Fkbp5, Hp1bp3, Crebrf, Heca, Rims3, Ubald2, Usp2, Fbxo31, Smarcd1, Tmem43, Sidt2, Per1, ADSS, Nfil3

Down-regulated or lower (250):
Mtrnr2l7, Fggy, Slc37a2, Prpf38b, Serp1, Gm16588, Eif5b, Iars1, Hdac2, Mterf3, Yars2, Bhlhe41, A1cf, Sir2l1, Ankrd13c, Plcxd1, B3galnt2, Ddx17, Smarcb1, Caap1, Slc35h1, Lgals2, Calr, Tyw5, Spcs3,
G430049J08Rik, Fsd2, Ssr1, Pdxk, Sec13, Vps50, Slc25a20, Map3k13, Ace2, Tmed7, Tbl2, Gm20696, Uchl3, Aldh18a1, Lmbrd2, Pprc1, Mlx, Zfp638, Sgk2, 4921513I03Rik, Selenop, Utp14b, Angptl4, Carnmt1, Aldh1b1,
Selenok, Cftr, Aldh9a1, Rbbp5, Zeb2, Elavl1, Bcl11b, Tank, Mtfp1, Xlr3a, Tmem267, Slc17a9, Srm, Fndc9, Slc16a4, Zfp1009, Synj2bp, Tasor, Angptl7, Hsph1, Timmdc1, Ppp1ccb, Psmb5, B3gat2, Creld2,
Hspa5, Zswim5, Timcc, Gnb1l, Rbm4b, Tbxas1, Angptl1, Gm2663, Mgat2, Hsp90b1, Wdr75, Gimap8, Cdc50a, C1qa, Pepd, Pdia4, Gpr34, Gm45062, Aifm3, Banp, Ap3m1, GM15662, Ccl25, Rbm12b2, Thada,
Inpp4b, Prdm1, Dnajc3, Spon2, Tbc1d8b, Wdr77, Nars2, Gnpnat1, Ctsl, Tspan31, Mob3b, Stk16, Tardbp, Gspt1, Dynll1, Nfya, Sigmar1, Rpe, Ankrd26, Gm6480, Pcca, Chordc1, Vnn1, Zbtb18, Ccr5,
Uggt1, Slc25a42, Gm2026, Nnt, Aspa, Gbf1, Gmppb, Acat1, Aqp8, H3c14, Tmem278, Gls2, Prmt3, Mlec, Baiap2l1, Mtrf1l, Med14, Nes, Thap2, Mrpl12, Ttll4, Ncbp2, Ndufaf4, Trem2, Mdn1,
Otop3, Reep6, Kpna1, Ung, Homer1, Josd2, Ddx11, Myo9a, Kif5b, GM21967, Sec24a, Mis12, Atg16l2, Lypla1, Klb, Ndufb2, Skic3, Fam98a, Naa50, Camk1d, Ralgps2, Rpp38, Rab1a, Prps2, mt-Nd2,
Csf1r, Vipr1, Prkdc, Nudcd1, Cx3cr1, Anpep, Star, Ttll3, Lig4, Fkbp4, Dpp4, Zfp407, Agmo, Snx30, Yme1l1, Ddhd2, Scrn2, Kcnq5, Rap1gds1, Akap17b, P2ry12, Bccip, Nsun7, P2rx1, Lman1,
R3hdm1, Tymp, Psmb10, Coa6, Jagn1, Arhgap17, Slc35b1, Cop1, Atxn2, Gca, Klf10, Ube2f, Dhrs1, Rpn1, Gm15542, Plcxd2, Gm6710, Pde4a, Gjb2, Uba6, Naa25, Amy1, Saa3, Abtb3, Ercc6l2,
Vma21, Grhl3, Dnajb11, Sec24d, Asb18, Slc25a22, Srpk1, Mettl16, Gfi1, Ube2t, Cdc73, Slx4ip, Entpd8, Anxa13, Tia1, Zfp971, Ptcd3, Tmed5, Slc38a3, Senp5, Relb, Bbip1, Zbtb40, Gm13835, Larp4

Gene set: Hltf-Deletion Il33 Cell-Cd8 Death GSE137060 1
Study: GSE137060
